# AC-40-PV46_0.01uM

Organism: Homo sapiens
Source: Harmonizome dataset NIBR DRUG-seq U2OS MoA Box Gene Expression Profiles
Set type: drug perturbation
Association: gene-drug perturbation associations by differential expression of gene following drug perturbation
Measurement: gene expression by RNA-seq

Dose=0.01uM, 3-Dimethylcarbamoylmethyl-5-fluoro-1-naphthalen-1-ylmethyl-1H-indole-2-carboxylic acid, Known Chymase inhibitor targeting CMA1 (Novartis, 23582811)

Increased expression (3):
- RERGL (RERG like)
- RHOG (ras homolog family member G)
- RBM3 (RNA binding motif protein 3)

Link: https://pubchem.ncbi.nlm.nih.gov/compound/23582811
